Set: Taf1 Ae Driven Leukemogenesis GSE100446 4
Species: Homo sapiens
Database: Enrichr library RNAseq Automatic GEO Signatures Human
Study: GSE100446
Set type: genes differentially expressed between conditions of a GEO RNA-seq study

Up-regulated or higher (250):
ACAT1, ACTN1, AEN, AFF2, AGTRAP, ALAS1, ALDH1B1, ALG3, ALOX5AP, ANKRD22, ANKRD33B, ANP32E, APBB1IP, ASB2, ASPNAT, ATP2C1, ATP8B4, B3GALNT2, BCAT1, BOP1, BSPRY, BST2, C16orf54, C3AR1, C4orf46,
CAD, CALR, CCND2, CD320, CD69, CD74, CD83, CEBPE, CERKL, CERS1, CHML, CIDEB, CITED2, CLEC5A, CLECL1, CLN6, COLGALT1, CR1, CSF2RB, CSTA, CTDSPL, CTHRC1, CTSS, DAPP1, DDN,
DDX21, DENND1A, DESI1, DGAT2, DGKG, DHCR7, DHRS9, DIAPH2, DNAJC13, DYSF, EAF2, EARS2, EPCAM, FASN, FBN2, FCGR1A, FERMT3, FGFBP3, FJX1, FNDC10, FNDC3B, FRY, FYB1, GAL, GALNT18,
GALNT6, GAPT, GART, GPAT2, GPI, GPR85, GRK3, HDAC4, HDGF, HIP1, HMGA2, HOMER3, HPDL, HSP90B1, HSPA9, HSPG2, IARS1, ID1, IFIH1, IFT57, IGSF10, IL18RAP, IL1RAP, IL2RG, IPCEF1,
IPO4, ITGA4, ITPR1, JADE2, KCNH2, KCNQ4, KDM1B, KIF26B, LCP1, LGALS12, LGALS9, LILRA2, LIN28B, LMO2, LPCAT2, LRG1, LYST, MAP3K8, MATK, MCM5, MCTP1, MDN1, MFSD1, MLC1, MMAB,
MPO, MS4A7, MT1X, MT2A, MTHFD1, MTHFD1L, MYBBP1A, MYC, NCF2, NCOA7, NCR3LG1, NFE2L3, NFKB1, NFKBIE, NHSL1, NID1, NME4, NOMO1, NOTCH2, NPW, NUDT8, OTUB2, P2RX5, P2RY2, P2RY8,
PDE4B, PDIA3, PDIA6, PDSS1, PDXK, PFAS, PHACTR1, PIK3AP1, PLD6, PLEK, PLOD3, PLPPR2, PLPPR3, PLTP, POLR1A, PPARGC1B, PPIB, PPRC1, PRELID1, PRKDC, PRSS57, PRTN3, PSTPIP2, PTGS1, PTPN6,
PTPRC, PTPRF, PXK, RAC3, RELB, RET, RGS18, RGS19, RPGR, RPL7P45, S100A9, S1PR3, SCARB1, SDC1, SEMA4A, SERPINB1, SFXN4, SH3BP1, SIGMAR1, SIRPA, SLC12A8, SLC18A2, SLC19A1, SLC22A4, SLC26A2,
SLC28A3, SLC29A1, SLC2A5, SLC38A5, SLC39A14, SLC43A3, SLC5A6, SLC75A1, SLC7A2, SLCO5A1, SMARCA2, SMYD5, SNX20, SPI1, ST14, ST3GAL6, STAR, STEAP3, SUCLG2, SUCO, SV2B, TBXAS1, TENT5A, THEMIS2, TM7SF3,
TMEM154, TMEM273, TMTC2, TNFAIP3, TNFAIP8, TNFSF13B, TOP1MT, TPK1, TRAF3, TRAP1, TRDC, TRERF1, TRIM14, UGGT1, UNCX, VARS1, VDAC1, WDR12, WDR43, WNK2, WWC2, XPOT, ZBTB2, ZEB2, ZNF438

Down-regulated or lower (250):
ABCC5, ABHD4, ABTB1, ACE, ADCY6, ADRA2A, AFAP1L1, AKAP13, AKR7A2, AMOT, ANKRD20A5P, AP000769.1, ARF5, ARID5B, ARL15, ARMCX3, ARRDC3, ATOSA, ATP10D, ATP7A, ATP7B, BAZ2B, BCL6, BDH2, BIRC2,
BMF, CALCOCO1, CASTOR2, CASTOR3P, CBX7, CCM2, CCNG2, CD164, CDR2L, CEP104, CEP97, CFD, CHMP1B, CNST, COL4A5, CRYL1, CSGALNACT2, CTDSP2, CTSF, DAPK1, DDAH2, DGKQ, DISP1, DOK4, DYNLT1,
EEIG1, EEIG2, EGFL7, ELAPOR2, ELOVL4, EPB41L5, ERCC6, EVA1B, FAM111A, FAM117A, FAM171A2, FAM171B, FAM43A, FAT4, FBXO21, FBXO3, FHOD1, FIG4, FOCAD, FOXO1, FOXO4, GAB1, GAD1, GADD45A, GATA2,
GIMAP6, GOLGA2P7, GPR162, GSPT2, GTF2IP1, GTF2IP4, H1-2, H2AC21, HECA, HECTD3, HEMGN, HGSNAT, HHEX, HIP1R, HOXA5, IDUA, IFIT5, ING4, INSR, ITGA3, ITM2A, JAK1, KANK2, KIDINS220, KIF3C,
KLHL24, KLHL27, KRABD5, LDB1, LDLRAD4, LEPR, LMBR1L, LPP, MAGED2, MAGED4B, MAPK11, MAST4, MATCAP1, MBD5, MBNL2, MEGF9, MERTK, MEX3B, MFGE8, MFSD6, MIDEAS, MINDY1, MMP28, MOAP1, MTMR3,
MXD4, MYO5A, MYO6, NBR1, NEK7, NEO1, NEURL1B, NFYAP1, NHERF1, NMT2, NOTCH1, NPTXR, OCIAD2, OSBPL11, OTULINL, PBXIP1, PCMTD1, PDZD2, PHETA1, PHF20L1, PIK3C2B, PIK3IP1, PIK3R3, PINK1, PIP5K1C,
PITPNC1, PLCD1, PNPLA2, PNRC2, POU4F1, PPP1R16B, PPP2R5A, PRUNE1, PTMS, RAB11FIP3, RAB27B, RAB40B, RALGAPA1, RCAN3, RCSD1, RESF1, RHOBTB2, RNF103, RNF146, RNF150, RSRP1, RTL5, RYBP, SCARF1, SECISBP2L,
SEMA6C, SESN1, SH3BP5L, SLC25A30, SLC25A42, SLC44A2, SLC46A3, SMAGP, SMIM14, SORT1, SRGAP2, ST8SIA6, STAB1, STAT2, STAT5A, STAT5B, STX5, STYXL2, SUFU, TBC1D10A, TBCK, TCAF1, TCAF1P1, TCP11L2, TEC,
TEPSIN, TESK1, THSD1, TLN2, TMEM86A, TMOD2, TNIK, TP53I3, TP53INP1, TRIM23, TRIM62, TRO, TSPAN13, TSPYL1, TSPYL2, TTC14, TTC3, TTYH3, TUBA1A, UBA7, UBE2H, UBE2L6, ULK1, USP11, USP30,
USP53, VGLL4, VSIG2, WASF1, WBP1, WDTC1, WIPI1, YPEL1, YPEL5, ZCCHC18, ZCCHC24, ZER1, ZFPM1, ZFYVE1, ZFYVE16, ZNF117, ZNF211, ZNF224, ZNF521, ZNF708, ZNF709, ZNF75D, ZNF792, ZNF862, ZSWIM8
